Trimetrexate_NCI-H2347
Homo sapiens, Harmonizome dataset Tahoe Therapeutics Tahoe 100M Perturbation Atlas

Trimetrexate perturbation in NCI-H2347 cell line (Tahoe Therapeutics)

Set type: drug perturbation
Association: gene-drug perturbation associations by differential expression of gene following drug perturbation
Measurement: gene expression by RNA-seq

Increased expression (100):
HSP90AB1, POTEF, APLP2, ZSWIM6, HSP90AA1, YWHAZ, MSN, ITGA2, RPS12, RPS6, VEGFA, EEF2, MYO6, DSPP, SAMD4A, NPM1, FTL, VMP1, HSP90B1, RPLP2, HNRNPDL, AKAP13, RPS17, RACK1, ANXA1,
BRD2, EXT1, GOLGB1, EZR, TMBIM6, EEF1G, RCOR1, YWHAG, RPS27, RPS2, HSPA8, PPP1R15A, HNRNPC, GBE1, RPS19, HSPA5, FOS, GLS2, RPLP1, HNRNPU, MYO5B, RPS8, PCBP2, PRKCA, P4HA1,
PEG10, RPS3, USP53, RPL18, CKAP5, FBXO32, CBX3, TPM3, P4HB, MYO10, EIF3A, TXNIP, TIMP2, SFPQ, TAOK1, RBM25, INTS6, RPS14, EIF4G1, SLC2A3, RPS29, PNN, TUFT1, INPP4B, MAP4K3,
GPX4, ACAP2, ATXN1, PDCD6IP, SPSB1, KIF1B, RPL14, RPL12, SEMA3C, RPL5, MAP1B, ASTN2, HSPD1, MT2A, MAST4, SEPTIN11, ARIH1, SRRM1, TMA7, RPL37A, CALM2, TTC3, NFE2L1, CCNL1, BDP1

Decreased expression (100):
- FN1 (fibronectin 1)
- ERO1A (endoplasmic reticulum oxidoreductase 1 alpha)
- FNDC3B (fibronectin type III domain containing 3B)
- ASPH (aspartate beta-hydroxylase)
- LPP (LIM domain containing preferred translocation partner in lipoma)
- GAPDH (glyceraldehyde-3-phosphate dehydrogenase)
- NAMPT (nicotinamide phosphoribosyltransferase)
- TM4SF1 (transmembrane 4 L six family member 1)
- PGK1 (phosphoglycerate kinase 1)
- ANXA2 (annexin A2)
- NPEPPS (aminopeptidase puromycin sensitive)
- GRB10 (growth factor receptor bound protein 10)
- TPT1 (tumor protein, translationally-controlled 1)
- CCND1 (cyclin D1)
- MARCHF6 (membrane associated ring-CH-type finger 6)
- ACTG1 (actin gamma 1)
- HLA-B (major histocompatibility complex, class I, B)
- RBPJ (recombination signal binding protein for immunoglobulin kappa J region)
- HIF1A (hypoxia inducible factor 1 subunit alpha)
- CD2AP (CD2 associated protein)
- LAMB3 (laminin subunit beta 3)
- WSB1 (WD repeat and SOCS box containing 1)
- ATP1B1 (ATPase Na+/K+ transporting subunit beta 1)
- F3 (coagulation factor III, tissue factor)
- KDM3A (lysine demethylase 3A)
- TMEM123 (transmembrane protein 123)
- TFG (trafficking from ER to golgi regulator)
- RPL35A (ribosomal protein L35a)
- PTMA (prothymosin alpha)
- S100A10 (S100 calcium binding protein A10)
- TSC22D2 (TSC22 domain family member 2)
- S100A6 (S100 calcium binding protein A6)
- PJA2 (praja ring finger ubiquitin ligase 2)
- ZNF292 (zinc finger protein 292)
- RAB1A (RAB1A, member RAS oncogene family)
- AHNAK (AHNAK nucleoprotein)
- OSBPL3 (oxysterol binding protein like 3)
- RBM39 (RNA binding motif protein 39)
- PLAU (plasminogen activator, urokinase)
- TPM4 (tropomyosin 4)
- ZFAND3 (zinc finger AN1-type containing 3)
- DHX15 (DEAH-box helicase 15)
- CTSB (cathepsin B)
- ARF1 (ARF GTPase 1)
- ERBIN (erbb2 interacting protein)
- KRT8 (keratin 8)
- CAB39 (calcium binding protein 39)
- NFKBIA (NFKB inhibitor alpha)
- LIMCH1 (LIM and calponin homology domains 1)
- BASP1 (brain abundant membrane attached signal protein 1)
- DYRK1A (dual specificity tyrosine phosphorylation regulated kinase 1A)
- MBOAT2 (membrane bound glycerophospholipid O-acyltransferase 2)
- HMGA1 (high mobility group AT-hook 1)
- HNRNPD (heterogeneous nuclear ribonucleoprotein D)
- G2E3 (G2/M-phase specific E3 ubiquitin protein ligase)
- SLMAP (sarcolemma associated protein)
- IFI6 (interferon alpha inducible protein 6)
- IFITM3 (interferon induced transmembrane protein 3)
- RLF (RLF zinc finger)
- SETD5 (SET domain containing 5)
- SMURF2 (SMAD specific E3 ubiquitin protein ligase 2)
- FAM162A (family with sequence similarity 162 member A)
- GFPT1 (glutamine--fructose-6-phosphate transaminase 1)
- GNAS (GNAS complex locus)
- PTPN12 (protein tyrosine phosphatase non-receptor type 12)
- CALU (calumenin)
- PLEC (plectin)
- CNOT2 (CCR4-NOT transcription complex subunit 2)
- TMEM263 (transmembrane protein 263)
- RPS24 (ribosomal protein S24)
- KMT2E (lysine methyltransferase 2E (inactive))
- IFITM1 (interferon induced transmembrane protein 1)
- ARHGAP29 (Rho GTPase activating protein 29)
- CDK17 (cyclin dependent kinase 17)
- SEMA4B (semaphorin 4B)
- CCNY (cyclin Y)
- KRT7 (keratin 7)
- SLC5A3 (solute carrier family 5 member 3)
- MYL12A (myosin light chain 12A)
- IFI16 (interferon gamma inducible protein 16)
- STAG2 (STAG2 cohesin complex component)
- RAD21 (RAD21 cohesin complex component)
- RNF145 (ring finger protein 145)
- WTAP (WT1 associated protein)
- SEMA3A (semaphorin 3A)
- MAP3K2 (mitogen-activated protein kinase kinase kinase 2)
- HLA-A (major histocompatibility complex, class I, A)
- SCD (stearoyl-CoA desaturase)
- GNB1 (G protein subunit beta 1)
- RICTOR (RPTOR independent companion of MTOR complex 2)
- NIPBL (NIPBL cohesin loading factor)
- FUT8 (fucosyltransferase 8)
- SLC25A36 (solute carrier family 25 member 36)
- KHDRBS1 (KH RNA binding domain containing, signal transduction associated 1)
- CAPN2 (calpain 2)
- TRA2A (transformer 2 alpha homolog)
- UBE2D3 (ubiquitin conjugating enzyme E2 D3)
- ITGB1 (integrin subunit beta 1)
- EFNA5 (ephrin A5)
- LMAN1 (lectin, mannose binding 1)
